# Acrolein-20 mg/kg in Water-Rat-Kidney-5d

Organism: Rattus norvegicus
Source: Enrichr library DrugMatrix
Set type: genes differentially expressed in rat or human cells and tissues after a compound
Resource: https://ntp.niehs.nih.gov/drugmatrix/

Up-regulated or higher (322):
Sptbn1, Ttyh3, Odc1, Zc3h7b, Acox1, Galnt11, Camta2, Hmgn1, Clk4, Ldha, Adam15, Bcap31, Cdk19, Tpt1, Emc10, Nop53, Clcnka, Slc7a7, Septin4, Rnf10, Mecom, Hipk1, Rbpms2, Pum2, Trim28,
L1cam, Kgd4, Atp5mc3, Slc6a8, Cryab, Gk, C13h1orf115, Rap1gap, Slc17a5, Ankrd46, C13h1orf116, Cltc, Ctsf, Ogt, Zfp469, Nedd4, Etnk1, Rps15, Rhot1, Hypk, Rbm39, Tram1, Marchf6, Cert1, Hibadh,
Cd47, Tmem176a, Nherf1, Rpl10a, Adi1, Cpt1a, Ltbp4, Tln1, Ybx3, Slc38a3, Ctdsp1, Cnpy3, Hspa8, Atp6ap2, Rmnd5a, Ezh1, Bdh2, S100a9, Fhl1, Cmpk1, Furin, Spred2, Ankmy2, Map2k1, Fat1,
Ubr4, Nudt4, Slc6a18, Tmlhe, Tsen34, Maf1, Psmb7, Anp32e, Igfbp5, Stard7, Slc38a2, Slc22a5, Hmga2, Slc25a3, Slc25a10, Ppp2r1b, Rpl23, Pnpla2, LOC100125365, Smad4, Tspan3, Anapc2, Smpd1, Echs1, Dab2ip,
Msrb1, Lypla2, Dpyd, Pi4ka, Pgam1, Osgin1, Ezr, Hadh, Spp1, Prkd3, Lamtor2, Lrpap1, Acaa2, Ppp1cb, Oxa1l, Rpl29, Jade1, Maf, Ggh, Timcc, Slc48a1, C18h18orf32, Mtarc1, Rpl12, Ephx2,
Ak4, Manba, Tmem147, Pdcd7, Tomm22, Ccng1, Ddx27, Bri3, Mtmr6, Hfe, Cyp2e1, Atp5mc2, Plau, Rnf5, Spon1, Epcam, Taldo1, Canx, Col4a1, Pttg1ip, Agrn, Use1, Ahcy, Dcn, Rtl8a,
Sptlc1, Mrfap1, Zfand6, Cnppd1, Pccb, Kdelr1, Vegfa, Copa, Wwc2, Snx33, Cpeb4, Selenop, Perp, Golga7, Akr1a1, Usp5, Cdh1, Abhd14b, Slc12a2, Wbp2, Dhtkd1, Slc3a1, Pdk2, Pck1, Lsm14a,
Acaa1b, Ccni, Gstp1, Rpl10, Stau1, Gclm, Prkra, Mgst1, Tcp1, Fbxw5, Rab29, Sec31a, Mif, PTHR1, C1qbp, Sdcbp, Bex3, Larp4b, Rack1, Sypl1, Vdac2, Rhoa, Nme1, Tbc1d14, Slc37a4,
Akr1b1, Srsf11, Chd1l, Unc5a, Calm3, Btf3, Rab11b, Cxxc5, Acss2, Abca2, Npc2, Ppp2ca, Tollip, Pabir1, Uso1, Rps3a, Rnf19a, Minpp1, Slc7a12, Cndp1, Arf4, Rere, Adh1c, Stmp1, Ccdc47,
Folr1, Cd63, Gstt3, Snx3, Sec11a, RGD1564906, Cpq, Dmgdh, Lrp2, Cggbp1, Macrod1, Tns1, Sf3b2, Gars1, Kiaa1191, Fbxw11, Nr0b2, Fmo1, Wls, Ivns1abp, Hk1, Cbx6, Pnp, Macir, Ptcd3,
Kcna2, Serp1, Dsp, Myh9, Cubn, Itm2c, Smim14, Tep1, Dusp3, Mllt6, Sdhb, Pbld1, Tmt1a, Ap2m1, Dpp4, Btbd2, Txndc15, Jup, Hcfc1r1, Nat8f3, Tjp1, Cyb5a, Sult1c2a, Gclc, Usp2,
Gpx3, Coa5, Plekhb2, Gsta2, Pfdn1, Selenof, Atad1, Pyroxd2, Prodh1, Plcg1, Tmem14c, Cstb, Glyr1, Oplah, Mbtps1, Slc22a2, Slc27a2, Xylb, Efr3a, Isyna1, Tst, Lad1, Lamp1, Esd, Glyatl2,
Npm1, Retsat, Srsf5, Slc13a2, Eif4g2, Ctbp1, Ppp1r1b, Rnps1, Pan3, Bckdk, Rbm8a, Map4k3, Tmem50b, RGD1561181, Plbd2, Rps10, Apoe, Dock9, Sft2d2, Txnip, Ren, Sostdc1

Down-regulated or lower (278):
Aadat Abhd17c Acadl Acat1 Acly Acsl4 Acsm2 Acta2 Acy1 Acyp1 Adamts1 Adora3 Agxt2 Aif1 Aifm1 Akr7a3 Ankrd13c Anpep Anxa1 Apcs Apoo Aqp7 Armc10 Aspa Atp1b1
Atp2b1 Atp5f1a Atp5f1c Atp5mc1 Atp5mf Atp5pb Atp6v1a Atp6v1f Bag3 Bckdhb Bend5 Bkgd Bmal1 Bola3 Btg2 Calb1 Calml4 Cand1 Cd74 Cela1 Ces1c Cfl1 Chchd3 Cisd1 Cisd3
Clta Cltrn Cmbl Cnn3 Col6a3 Comt Coprs Cops9 Coq7 Cotl1 Cox7b Crym Cryz Ctsh Ctsl Cxcl12 Cyb5b Cycs Dao Dcxr Defb1 Dlat Dnajc15 Dph3 Dpp7
Dstn Dus1l Dusp2 Dusp7 Echdc1 Egf Ehd1 Eln Emc3 Enpep Espn Ethe1 Fahd2a Fbln5 Fbp1 Fmo3 Fos Fxyd2 Gadd45a Gal Gatm Gbe1 Gc Gchfr Gipc2
Glod5 Gpm6a Grhpr Grpel1 Gsr Gsta3 Gucy1b2 H1f0 Hadhb Hao2 Hdip1 HIST1H4B Hspa5 Hspe1 Iah1 Ibsp Id4 Idi1 Ifrd1 Inhbe Inmt Ipmk Jun Kifc1 Klf6
Klf9 Kmo Kmt5c Lactb2 Lamp2 Ldhd LOC103690178 LOC302085 LOC312678 LOC690109 Ltap1 Luc7l2 Lypla1 Lyz2 Mdh1 Mdh2 Med1 Mmp14 Mmp2 Mrpl15 Mrpl16 Mrpl18 Mrpl27 Mrpl45 Mrps25
Mrps30 Mrps7 Msmo1 Mxd4 Ncbp1 Ndrg1 Ndufa10l1 Ndufa3 Ndufa5 Ndufb5 Ndufb7 Ndufb8 Ndufs2 Ndufs6 Ndufv2 Nedd8 Nfe2l2 Nid2 Nme2 Nptxr Nr1h4 Palm2akap2 Park7 Pdcd6ip Pdia3
Pebp1 Pex13 Pfdn5 Pgcka1 Pgk1 Pitpnb Pklr Pmpca Pnrc1 Polr2f Ppa1 Prdx1 Prdx2 Prelid1 Prph Psat1 Psma2 Psma4 Psmb3 Psmb4 Psmc2 Psmd6 Psph Pth2r Pts
Pxmp4 Qprt Rab11fip3 Rab5if Ran Rbis Rbp1 Rdh10 RGD1565157 Rida Rnls Rpl32 Rpl35a Rpl39 Rpl6 Rps17 Rpsa RT1-Da Samm50 Sar1b Sat2 Scnm1 Scp2 Sdhd Selenoh
Slc16a1 Slc22a1 Slc22a18 Slc25a25 Slc25a30 Slc25a4 Slco1a1 Smad5 Snrpb Snx5 Sod1 Sod2 Sparc Spp2 Srgn Stmn1 Stt3b Sub1 Suclg1 Tacr1 Tagln2 Tbca Tceal9 Tff3 Tgm2
Tgoln2 Timm10 Timm23 Timm8a1 Tmem11 Tmem205 Tmem223 Tmem252 Tsc22d1 Tuba1b Tubb4b Txn1 Uba2 Ubr7 UGT1A6 Umod Uqcc2 Uqcrc2 Uqcrh Vps29 Washc3 Wdfy1 Ybx1 Yipf5 Ywhag
Zfp354a Zfp36 Zfp36l1
